Bcl11B T-Cell Lymphoblastic T-All GSE84675 1
Homo sapiens, Enrichr library RNAseq Automatic GEO Signatures Human

Study: GSE84675
Set type: genes differentially expressed between conditions of a GEO RNA-seq study

Up-regulated or higher (250):
OBSCN, AC110615.1, PTPRS, CAMK4, PTGER4, GABPB2, CCP110, MED31, RPL5P9, NOL3, ZFHX3, VWCE, DBNDD2, CAMSAP2, DPY19L2P2, SPTAN1, EEPD1, UHRF2, HELB, ATP1B2, NRIP3, PHTF2, NFYA, BCL11B, RP11-290H9.2,
BNIP3L, PFN1P2, GJA3, ERCC6L2, FAM117B, SREBF1, KCNH2, SLC71A2, ATXN7L1, JAKMIP1, MTCH1, ZNF521, GLB1L2, KBTBD2, CELF5, PTGS1, KHDRBS3, CDC14A, TFAP2C, ALDH1A2, LMBRD2, RPS20P15, GLB1L3, TP53INP1, PPM1L,
ATP9A, CLMN, CH17-64J14.4, PGGHG, CD37, RNF44, SCUBE3, CYP2S1, TCF7, CACNB4, RTL10, ANTXR1, ZFP69B, CLINT1, ZNF467, MARCKSL1, FAM178B, BAZ2B, CNTLN, AC000041.8, ITPR2, PGAP1, KCNH3, IRX3, ACVR2B,
VANGL2, AC004158.1, PRUNE2, USP49, CTTN, ANKS6, PRR36, ADGRL1, VPS8, BSPRY, HPGDS, SPTBN1, TCF12, PDK1, DGKA, PDE5A, EEIG1, MUM1, ENO2, SLC12A7, SLC29A4, LIG4, NMT2, ANKRD36C, CLCA1,
ARG2, SMARCC1, RNF144A, BCL2L1, TMEM62, PFN2, TRDMT1, FNDC9, STK38, DOCK9, RAB11FIP1, LEF1, MYBL1, RBFOX2, S100Z, LAMP3, FBXO44, HBS1L, FYB1, ZNF318, SCN3A, RP11-169L17.3, NSG1, CYTH2, ACAD8,
P2RY13, PTPRF, SCD, TMEM63B, MFHAS1, NDFIP1, AP000347.2, GRK3, MARCHF9, RAE1, TBC1D4, SOX4, ARPP21, SLC48A1, ENTPD4, RSAD2, ATF5, ATXN1, CAAP1, MTND5P2, SLC13A4, HHIP, RP11-435I10.5, RASGEF1B, PTPDC1,
CTPS2, GNB1L, BMP2K, KDM6B, KANSL1, NEO1, CH17-258A22.4, GOLGA2P7, GNAO1, EPHB6, ANKRD26, KRT1, TESPA1, GYG2P1, CUBN, FBN1, FAT3, KLHL20, ARHGEF11, GABBR1, TUBA1A, ATP1A3, TANC1, PCDHB16, ZDHHC15,
LRP6, PLBD2, ADD3, EPSTI1, SERINC5, SCAI, TTLL9, TCF7L2, LOXL2, SEC31B, SAYSD1, MTMR12, PLEKHA5, PELI2, RGPD6, KLHL3, GDF11, POU4F1, CCR8, ABCC9, FOXP4, KNL1, LPIN2, DIAPH2, FAM120C,
RP11-86K22.1, GLG1, MBNL3, EBF3, TFDP2, ARID5B, MTA3, NBEA, GAD1, HBEGF, SRGAP2C, AC013461.1, C21orf91, TRERF1, ITGAL, GRAP2, PCDH9, CAMK1D, RP4-583P15.15, TMEM151B, RALGAPA1, DNAJB7, CTSV, ANKRD36, C7orf25,
ATM, FAM171A1, BICDL1, SLC29A1, YPEL1, ANKRD18CP, SBF2, MGAT4A, RTN4RL2, ZNF624, TRIM46, VIM, BUB1, PSIP1, IL17RA, OSBPL3, CHD3, NTRK3, TMEM8B, KLF2, PRKRIP1, KIAA0408, NLK, CCR4, CLIC4

Down-regulated or lower (250):
ARF4, COMMD10, ID2, M6PR, DENND2D, CKAP4, CD244, MCTP2, GLUL, HSP90AB1, IRX6, NHERF1, XPNPEP2, SMDT1, CST7, FAH, ADGRG3, IGFBP7, NOB1, EVPL, RHEX, GOLGA8N, ATP10A, TMA7, ADGRG1,
ATP5MK, HSP90AA1, P2RX1, C12orf75, MRPL17, APOL3, MAP3K8, RRBP1, CXCL8, ITM2C, PIK3AP1, GPR84, PSMB10, S100A4, MRPL33, REX1BD, NLRC3, MPC1, CD52, NDRG1, IL32, SEMA7A, NFE2, LYPLA1, MYO1F,
MT2A, UBASH3B, CYTH4, TNFSF14, GBP1, LST1, RCSD1, JDP2, SIRPB1, HPCAL1, SMIM24, VMA22, TMEM164, RPL41, DTX3L, RP11-382B18.5, ALOX5AP, TIMP1, CLEC4D, ORAI1, KATNB1, NIN, APMAP, ABI3, SRM,
SLC43A2, RCC1, TNIP1, SRGN, MYH9, COMMD7, MLC1, SH2B3, RASSF2, CDH23, PDCL3, MRPL1, FKBP5, PRKCH, XCL2, TXNDC11, FAM30C, APOBEC3F, HBA1, GPX4, MRTO4, NCR3, APOBR, ELOVL1, PRAM1,
DCLRE1A, RUNX3, CLIC1, RAB27A, CSF1, CTSW, DNMT3B, ABCA2, DENND1C, AUP1, XYLT1, GCLC, MSI2, SIGLEC17P, PFDN2, SH3BGRL3, TRIB2, PSME2, PRMT2IP, NCF4, THBS1, MBP, FAM43A, ANXA5, EGR3,
B4GALNT3, GATA2, IFITM2, APOBEC3C, RAB44, HDC, CYCS, WDR77, ACTB, PLAU, ITGB2, MED6, HES6, CYC1, SRGAP3, NUTF2, MSN, CLC, CABLES1, CD63, MMP25, TRBC1, TRAF5, RPN1, RCC2,
TAGAP, EXTL2, CCR1, CD247, VARS1, SUCNR1, LYL1, FTL, APOC4-APOC2, PSMC2, NFATC3, RPL24, XCL1, DOK4, PLEKHA2, SELENOH, OGFRL1, SERF1A, CD7, TEN1, RPS6KA1, TNF, LRRC37A16P, HLA-B, ILK,
NOTCH1, HSPD1, ECHS1, CARD19, TAGLN2, ZNF683, COTL1, INF2, NINJ2, HVCN1, FCER1G, DPY19L1, GBA2, GFI1B, GCSAML, TRGC2, SLC7A6OS, NME2, ZNRF1, HCST, BACH1, PTPN6, CFAP43, ATP10D, PTGER3,
GNLY, ELF4, TESC, CASP1, JARID2, SLC4A8, SYPL1, TEX30, APOBEC3G, IFITM1, TPD52L2, MTRNR2L8, ACTG1, UBE2L6, ALAS1, ZNF319, RRS1, DARS1, AEBP1, EBPL, ARRB1, RP11-977G19.10, APLN, ZYX, NDUFB8,
BAHCC1, UBA7, ST18, SASH3, ESYT1, HSH2D, H1-5, PLAUR, CLSTN3, BRK1, LGALS1, LGALS9, RAB37, GIMAP6, KNSTRN, RP11-343C2.11, DMBT1, MRPS6, PRKAR1A, HSP90B1, M1AP, H1-4, CACNA1C, BIN2, CXXC5
